Organism: Mus musculus
Source: Enrichr library RummaGEO DrugPerturbations 2025
Set type: genes differentially expressed after treatment with a drug or compound
Resource: https://rummageo.com/

Up-regulated or higher (1359):
Aaas, Aars1, Abca12, Abcc1, Abcc5, Abcc8, Abcd4, Abhd12, Abhd12b, Abhd4, Abhd5, Ablim1, Abtb2, Ace, Acot7, Acot9, Acsf2, Acsl4, Acsl5, Acss2, Acta1, Actg1, Actr10, Actr2, Actr3,
Adam15, Adam8, Adam9, Adcy9, Adipor1, Adissp, Adm, Adora2a, Adora2b, Adprh, Adrb2, Adss1, Adss2, Afg2b, Aga, Agpat4, Ahcyl1, Ak3, Akirin2, Akr1a1, Akr1b1, Aldh18a1, Aldh1a3, Aldh1l2, Aldh2,
Aldh7a1, Aldoa, Amotl2, Angpt2, Ankrd13d, Ankrd28, Ankrd50, Ankrd9, Ano10, Anxa1, Anxa2, Anxa3, Anxa4, Anxa5, Anxa6, Ap2m1, Ap3m2, Aplp1, Appbp2, Aqp9, Areg, Arf6, Arhgap18, Arhgap29, Arhgap40,
Arhgdib, Arhgef4, Arhgef40, Arl5b, Arl5c, Arl6ip1, Arl8a, Arln, Armc8, Armcx3, Arnt, Arnt2, Arpc1b, Arpc2, Arpc3, Arpc5l, Artn, Arv1, Asdurf, Asns, Ass1, Asxl2, Atad1, Atat1, Atf4,
Atf6, Atg12, Atp10b, Atp5f1b, Atp5f1c, Atp5mc2, Atp6v0b, Atp6v0c, Atp6v0d1, Atp6v1a, Atp6v1e1, Atp6v1g1, Atrnl1, Atxn10, Atxn2l, Aurkaip1, Avil, Avpi1, B2m, B3galt5, B3gnt7, B4galt1, B4galt3, Bahd1, Baiap2,
Baiap2l1, Banf1, Bcat1, Bcl2l1, Bcr, Bex2, Bex3, Bhlhe40, Bin1, Bin2, Blnk, Blvrb, Bmp8b, Bnip1, Bnip2, Brd3os, Btbd1, Btf3, Btg1, Btg3, C1qbp, C1qtnf12, C2cd2, Ca13, Ca2,
Cab39l, Cadm1, Camk1, Camk2d, Camk2n1, Camta1, Capg, Capn2, Capn5, Capzb, Card19, Carhsp1, Cars1, Cask, Casp3, Cast, Castor1, Casz1, Cav2, Cbr1, Cbr3, Ccdc88b, Ccn1, Ccnd1, Ccng1,
Ccng2, Ccni, Ccser1, Cct2, Cct4, Cct5, Cct7, Cd24a, Cd55, Cd68, Cd81, Cdc42, Cdcp1, Cdh22, Cdipt, Cdk2ap2, Cdk6, Cdkn1a, Cdkn2b, Cep83, Cept1, Cers3, Cetn2, Cfap20, Cfl1,
Cfl2, Chd5, Chd6, Chka, Chmp5, Chn2, Chp1, Chst11, Chuk, Ciao2b, Cib2, Cidea, Cidec, Cisd1, Clba1, Clcf1, Cldn1, Cldn4, Cldnd1, Clic1, Clic4, Clk3, Clk4, Clmn, Cln3,
Cln8, Clpb, Clta, Cnbp, Cnfn, Cnga3, Cnksr3, Cnn2, Coasy, Col18a1, Commd10, Cops2, Coq3, Coq8b, Coro1b, Cotl1, Cox18, Cox8a, Cpe, Cpox, Crb3, Creb3l1, Creb5, Creld1, Crip2,
Cryab, Cs, Csde1, Csnk1a1, Csnk1e, Csnk1g1, Csrnp1, Csrp1, Cstb, Ctbp2, Cth, Ctnna1, Ctsh, Ctsl, Cul2, Cux1, Cxcl16, Cyb561, Cyb561a3, Cyc1, Cyp2e1, Cysrt1, Cystm1, Daam1, Dbndd2,
Dcaf15, Dctn2, Ddah2, Ddb1, Ddit4, Ddx47, Ddx50, Depp1, Dera, Desi1, Dgkg, Dgkh, Dhodh, Dhps, Diras2, Dis3l2, Dlat, Dlg1, Dlg3, Dlg4, Dnajc4, Dnm1l, Dnttip1, Drap1, Dscaml1,
Dsg3, Dstn, Duox2, Dusp1, Dusp10, Dusp14, Dusp4, Dusp5, Dync1i2, DYNLT2, Dynlt3, E2f5, E4f1, Eaf1, Echdc2, Echs1, Eci2, Ecscr, Edem1, Eef1a1, Eef1b2, Eef1g, Eef2, Efhc1, Efna3,
Egfr, Ehd1, Eif1ad, Eif1ax, Eif2a, Eif2d, Eif2s2, Eif3d, Eif3e, Eif3h, Eif3i, Eif3m, Eif4b, Eif4ebp1, Elapor1, Elapor2, Elf5, Elmo3, Emc4, Eml2, Emp1, Emp2, Eno2, Enpp1, Enpp5,
Entpd2, Entpd3, Nbl1, Epb41l4b, Epha2, Epha4, Epn3, Eps15, Erc2, Ereg, Erg28, Ermp1, Ero1a, Erp44, Esd, Esr1, Esyt1, Ethe1, Extl1, Ezr, Fabp5, Fads3, Faf1, Fah, Fam107b,
Fam110c, Fam114a1, Fam131a, Fam131c, Fam162a, Fam177a, Fam241a, Fars2, Fastk, Faxdc2, Fbln5, Fbxl12, Fcho1, Fdps, Fdx1, Fgd6, Fgf15, Fgf21, Fgfbp1, Fgfr1, Fgfr4, Fhdc1, Fhip1a, Fhip1b, Fhl2,
Fkbp1a, Fkbp3, Fkbp9, Flna, Flot1, Flot2, Focad, Fosl2, Foxk1, Fst, Fstl4, FTL, Fundc2, Fut8, Fxr1, Fxr2, Fyn, G6pdx, Gab2, Gabarapl1, Gabbr1, Gabpb1, Gadd45a, Gadd45b, Galk1,
Galnt3, Gapdh, Gars1, Gatad1, Gba1, Gcg, Gch1, Gclc, Gcnt1, Gdf15, Gdi1, Get3, Ggh, Ggnbp2, Ggta1, Ghitm, Gipc2, Gjb2, Glipr2, Glrb, Glud1, Cycs, Gm2a, Gml, Gmnn,
Gmpr, Gna13, Gnai2, Gnas, Gnb1, Gnb5, Golm2, Got1, Gpd2, Gpn2, Gpr132, Gpr137, Gpr137b, Gprc5a, Gpt2, Gramd4, Grb10, Grina, Grk2, Grpel2, Gsap, Gsdmd, Gsk3a, Gsk3b, Gsn,
Gstk1, Gsto1, Gstt1, Gtf2e2, Gtpbp2, Gtpbp4, Gyg1, Habp2, Haus7, Hax1, Hbegf, Hbs1l, Hdgf, Hebp1, Hgfac, Hibadh, Hid1, Hif1a, Higd2a, Hk1, Hk2, Hkdc1, Hmces, Hmga1, Hmgcl,
Hnrnpa3, Hnrnpc, Hopx, Hpcal4, Hsd3b7, Hsp90aa1, Hspa9, Hspb6, Hspb8, Htra1, Htra3, Hycc2, Iah1, Iapp, Dap, Icosl, Idh2, Idh3b, Ier3, Iffo1, Ifnar2, Ifrd1, Ift25, Ift52, Igbp1, Igfbp4,
Igsf21, Igsf23, Igsf8, Il17rc, Il18r1, Il1rn, Il33, Il36g, Ildr1, Immp2l, Impdh2, Inca1, Ing2, Inka1, Insig2, Insl6, Insyn1, Ints11, Ipo7, Irf2bpl, Isca2, Isg20, Itgb1, Itgb6, Itm2c,
Itpk1, Itprip, Jag1, Jak2, Jdp2, Jup, Kars1, Katna1, Kazn, Kcmf1, Kcnh2, Kcnk5, Kctd13, Khdc4, KIAA0930, Kif1b, Kif3a, Klc2, Klf3, Klf6, Klf7, Klf9, Klhl22, Klhl5, Kmt5a,
Kpna1, Kpna4, Kpna6, Krt18, Krt23, Krt7, Ksr1, Kxd1, Lactb2, Lama3, Lamb1, Lamb3, Lamc2, Lamp1, Lamtor2, Lcorl, Ldhd, Ldlr, Leprotl1, Lgals1, Lgals3, Lgals9, Lgalsl, Lgmn, Lhfpl2,
Lias, Liat1, Limk2, Lims2, Lipe, Litaf, Lmo1, Lmtk3, Lonp1, Lonrf3, Lpp, Lrp5, Lrrc1, Lrrc17, Lrrc27, Lrrc40, Lrrc42, Lrrc75a, Lrrc8e, Lrrfip2, Ltap1, Ly6d, Ly6e, Lyar, Lynx1,
Lypd3, Lyrm1, Lzts2, Mab21l4, Mad2l2, Maea, Maff, Magi2, Magohb, Manba, Map4, Map4k2, Mapk3, Mapk8, Mapk8ip3, Mapk9, Mapkapk2, Mapre3, Mapt, Marchf5, Mark4, Mars1, Mb, Mbnl2, Lpcat4, Mboat2,
Mctp2, Mcu, Med31, Medag, Mef2b, Metrn, Metrnl, Mettl22, Mff, Mgat4b, Mgat5, Mgmt, Mib2, Mideas, Mipep, Mipol1, Mkrn2, Mlf2, Mmp7, Mok, Morc4, Morn4, Moxd1, Mpi, Mpst,
Mpv17l, Mpzl2, Mpzl3, Mras, Mre11a, Mrpl13, Mrpl16, Mrpl24, Mrpl32, Mrpl38, Mrpl53, Mrps10, Mrps33, Mrps5, Mrps9, Mms19, Msi2, Mta1, Mthfd2, Mtmr11, Mtpn, Mtss1, Mtus2, Mxd1, Myadm,
Mycbp2, Mycbpap, Myl12b, Myo1b, Myo1c, Myom2, Naa25, Naca, Naga, Nap1l1, Nars1, Ndfip1, Ndrg1, Ndrg2, Ndufa9, Ndufaf6, Ndufb3, Ndufb8, Ndufc2, Ndufv1, Nek6, Neurl1a, Nfe2l1, Nfe2l3, Nfic,
Nfil3, Nfkbia, Ngef, Nhsl3, Niban1, Niban2, Nit1, Nmt1, Nmt2, Notch1, Notch3, Npc1, Npc2, Nphs1, Npm1, Npm3, Nppb, Nqo1, Nr1d1, Nr4a1, Nsmce2, Nt5c1a, Nubpl, Nudt16, Nudt2,
Nudt4, Nudt7, Nup188, Nup88, Nupr1, Nxn, Nyap1, Odad4, Ola1, Oplah, Optc, Orc3, Orc4, Osbpl1a, Osbpl5, Osbpl8, Osbpl9, Osgin1, Ostf1, Oxct1, P2rx2, P4ha1, Pabpc1, Pabpc4, Pacs1,
Padi2, Pak2, Pakap, Pals2, Paox, Paqr3, Paqr5, Pard6b, Parm1, Pax9, Pbx4, Pcbp4, Pcca, Pck2, Pcnp, Pcsk1, Pdcd2l, Pde6d, Pdha1, Pdlim1, Pdlim2, Pdzd2, Pea15a, Pebp1, Peds1,
Per1, Perp, Pex11b, Pex39, Pfdn2, Pfdn4, Pfkfb3, Pfkm, Pfkp, Pgap2, Pgc, Pgk1, Pgs1, Phf10, Phgdh, Phlda1, Phlda2, Phldb2, Phospho1, Pi4k2a, Pias4, Pim1, Pim3, Pir, Pitpnm1,
Pitrm1, Pkn2, Pkp1, Pla2g2a, Pla2g2e, Plaat3, Plat, Plaur, Plb1, Plcd1, Plcd3, Pld3, Plekha2, Plekha8, Plekhb2, Plekhg3, Plekhh3, Plekhn1, Plekhs1, Plet1, Plgrkt, Plin2, Plk2, Plk3, Plpp3,
Plppr2, Pls3, Plscr3, Plxna2, Plxnd1, Pmaip1, Pmm1, Pmpcb, Pnpla2, Pnpla8, Pnrc1, Podxl, Pold2, Pold4, Polr1c, Rbp4, Polr2g, Porcn, Pou2f1, Pparg, Ppia, Ppic, Ppie, Ppp1ca, Ppp1cb,
Ppp1r13l, Ppp1r18, Ppp1r2, Ppp2r2a, Ppp2r5b, Ppp2r5c, Ppp3ca, Praf2, Prdm10, Prdx1, Prdx5, Prepl, Prex1, Prickle3, Prkar2b, Prkch, Rax, Prkra, Prkrip1, Prmt7, Prnp, Proser2, Prpf38b, Prpf40b, Prr13, Prr5,
Prrc1, Prrg4, Prss22, Cap1, Prss8, Prune1, Psapl1, Psat1, Psca, Psma2, Psma3, Psmb1, Psmc6, Psmd11, Psmd14, Psmd5, Psmd8, Psph, Psrc1, Ptbp3, Ptges2, Ptgr1, Ptgs1, Ptgs2, Ptk2, Ptk7,
Ptp4a3, Ptprt, Ptrh1, Pum3, Pxdc1, Pycr1, Qars1, Qsox1, R3hdm2, R3hdm4, Rab10, Rab11a, Rab11fip1, Rab11fip5, Rab15, Rab27b, Rab34, Rab5c, Rabep1, Rabepk, Rabggta, Rabggtb, Rack1, Rad51b, Rala,
Ralgps2, Rap1gds1, Rap2b, Rarg, Rars1, Rassf8, Rb1, Rbm18, Rbm39, Rbms1, Rbms2, Rbp1, Rbpms, Rcan3, Rcor2, Rell1, Renbp, Reps1, Rerg, Rexo2, Rfk, Rgs12, Rhbdd1, Rhbdl2, Rhoa,
Rhod, Rhov, Rigi, Riok3, Cck, Ripor2, Ripor3, Rmdn3, Rnd1, Rnf138, Rnf141, Zfp36, Rnf157, Rnf181, Rnh1, Robo3, Rpe, Rpl10, Rpl12, Rpl15, Rpl17, Rpl22, Rpl22l1, Rpl23, Rpl3, Rpl30,
Rpl35a, Rpl4, Rpl6, Rpl7, Rpl7a, Rpl9, Rplp0, Rps2, Rps23, Rps27a, Rps3, Rps3a1, Rps6ka2, Rps7, Rps9, Rragd, Rras, Rras2, Rrm2b, Rsad2, Rsrp1, Rtkn, Rtn3, Rtn4, Rusc2,
Ruvbl2, S100a14, Sars1, Sbf2, Sccpdh, Scg2, Scg3, Scmh1, Scpep1, Scyl1, Sdc1, Sdf4, Sec11c, Sec24a, Sec61a2, Selenoh, Selenoo, Sema3c, Sema5a, Sema7a, Septin2, Septin5, Septin6, Serac1, Serinc2,
Serpinb5, Serpine1, Setd3, Setd7, Sez6l, Sgms1, Sgtb, Sh3bgrl2, Sh3bp4, Sh3bp5, Sh3glb1, Sh3pxd2a, Shb, Shisa5, Shroom1, Sik3, Sin3b, Sirt2, Sirt7, Slc12a4, Slc17a5, Slc17a8, Slc1a4, Slc20a1, Slc20a2,
Slc22a4, Slc23a3, Slc25a1, Slc25a25, Slc25a30, Slc25a33, Slc25a37, Slc25a39, Slc25a4, Slc25a48, Slc26a1, Slc2a1, Slc31a1, Slc35e4, Slc39a4, Slc3a2, Slc44a1, Slc44a2, Slc44a4, Slc45a3, Slc48a1, Slc50a1, Slc60a1, Slc67a2, Slc68a1,
Slc6a8, Slc6a9, Slc7a11, Slc7a3, Slc7a6os, Slc9a2, Slc9a9, Slco3a1, Smim14, Smim26, Smim40, Smndc1, Smox, Sms, Smurf1, Smyd3, Snap29, Snrnp27, Snrnp48, Snrpa, Snrpa1, Snrpn, Snta1, Snx10, Snx17,
Snx2, Snx20, Snx3, Snx5, Sorbs1, Sox13, Spindoc, Spint2, Spire2, Spmip3, Spns2, Spry1, Sptlc2, Sqor, Sqstm1, Sra1, Srebf2, Srfbp1, Srgap2, Sri, Srp14, Srp72, Srsf11, Srxn1, Ssh1,
Ssr4, Sst, St13, St3gal1, St3gal6, St6galnac4, Stam, Stambpl1, Stbd1, Steap1, Steap3, Stip1, Stk39, Stn1, Stom, Stoml2, Strap, Strbp, Stx11, Stx16, Stxbp1, Stxbp6, Styk1, Suclg2, Surf1,
Susd3, Syce1, Syne3, Sys1, Syt7, Syt8, Taf1b, Taf1d, Tagln2, Taldo1, Tamalin, Tars3, Tatdn1, Tbca, Tbpl1, Tbrg1, Tc2n, Tcea1, Tceal9, Me1, Tcim, Tctn1, Tdrp, Tead1, Tead4,
Tekt5, Tent5b, Tgfa, Tgfb1, Tgfbr2, Tgfbrap1, Tgif1, Tgm2, Thap1, Thra, Thsd4, Tial1, Tinagl1, Tincr, Tiparp, Tk1, Tkt, Tm2d1, Tm7sf3, Tma7, Tmc7, Tmem106a, Tmem106b, Tmem106c, Tmem11,
Tmem123, Tmem134, Tmem150b, Tmem151a, Tmem171, Tmem184b, Tmem245, Tmem248, Tmem43, Tmem45b, Tmem60, Tmem9, Tmsb4x, Tnfaip2, Tnfaip3, Tnfrsf10b, Tnfrsf12a, Tnfrsf1a, Tnfrsf21, Tnpo2, Tomm20, Tor3a, Tpd52, Tpd52l1, Tpm1,
Tpm2, Tpm4, Trappc4, Trappc9, Trex2, Trim15, Trim29, Trim35, Trip10, Trit1, Trp53i13, Trpm2, Trpt1, Tsc22d2, Tspan2, Tspan9, Tspo, Ttc39b, Ttc7b, Ttc9c, Ttll1, Ttll10, Tuba8, Tubb2a, Tubb4a,
Tubb6, Txndc12, Txnl1, Txnrd1, Uba1, Ubap1, Ubash3b, Ube2c, Ube2d3, Ube2s, Ubl3, Ubtd1, Ubxn1, Uchl3, Uchl5, Uckl1, Uevld, Ugp2, Uhrf2, Unc119, Unc13a, Unc5b, Unc93b1, Upb1, Usp14,
Usp3, Usp39, Usp46, Utp11, Vapa, Vdac2, Vegfa, Vill, Vldlr, Vopp1, Vps11, Vps29, Vps37b, Vti1a, Wasl, Wbp2, Wdfy1, Wipf3, Wipi1, Wls, Wnt3, Wnt7a, Wwox, Wwtr1, Xpr1,
Yaf2, Yars1, Ybx1, Yif1a, Yif1b, Yme1l1, Ypel3, Ypel5, Ywhae, Zbtb32, Zc3h3, Zc3h6, Zcchc10, Zcchc7, Zdhhc18, Zfand5, Zfp143, Zfp185, Zfp329, Zfp36l1, Zfp467, Zfp692, Zfp91, Zfr2, Zkscan17,
ZNF169, ZNG1A, Znrf2, Zyx

Down-regulated or lower (835):
Aacs Aadac Aar2 Aars2 Abcc6 Abcg5 Abcg8 Abhd15 Abi3 Acaa1a Acap3 Ace2 Acer2 Acin1 Acp2 Acp5 Adamts15 Adat1 Adck5 ADH1C Adh4 Adh7 Adra2a Afg1l Akt1s1
Aldh1b1 Aldob Alg10 Alpi Amigo1 Amigo3 Ampd2 Ankrd40cl Ankrd49 Ankrd52 Anks4b Ankzf1 Aopep Ap3d1 Ap3s2 Ap5b1 Apex1 Apoa1 Apoa4 Apoc3 Arfgap1 Arfgap2 Arg2 Arglu1 Arhgap31
Arhgef19 Armc5 Armc6 Asb13 Asb6 Ascl2 Atf5 Atg2a Atg4d Atp13a1 Atp2b1 Atp5mc3 Atp6v0a2 Atp7b Atpsckmt Axin2 B3galt6 B3gnt3 B4galnt1 B4galnt4 B4galt6 Bag5 Barx2 Baz1b Bche
Bckdha Bcl3 Bclaf1 Bco1 Bco2 Bend3 Bfar Bmp3 Btbd19 Cactin Carns1 Cars2 Cavin1 Cbx2 Cbx5 Ccdc134 Ccdc71 Ccdc85c Ccdc86 Ccdc92 Ccl25 Ccne1 Ccnf Ccnjl Ccnq
Ccnyl1 Cd14 Cdc25a Cdc42ep1 Cdca7l Cdk5rap1 Cds1 Cdx1 Cdx2 Cebpa Cenps Chaf1b Champ1 Cherp Chmp6 Chordc1 Chp2 Chrac1 Chst4 Ciapin1 Cideb Cited2 Clcn4 Cldn15 Cluh
Cnnm3 Cnot11 Cnot12 Coa3 Coa7 Cog8 Commd7 Commd9 Coq8a Cox10 Cptp Creb3 Creb3l4 Crtc1 Csk Cstf2t Ctdsp1 Ctdspl Ctr9 Cx3cl1 Cyb561d1 Cyb561d2 Cyb5b Cyb5rl Cyp4v3
Dag1 Dbnl Dcaf11 Ddhd2 Ddx17 Ddx23 Ddx28 Ddx39b Ddx51 Def8 Degs1 Dek Dennd2b Derpc Dexi Dgat1 Dgcr8 Dhcr24 Dhx33 Dhx37 Dhx9 Dicer1 Dido1 Dmbt1 Dnah2
Dnajb13 Dnajc11 Dnajc3 Dnase1 Dnlz Dolk Dpagt1 Dpep1 Dpm2 Dqx1 Dscc1 Dtx4 Dus1l Dynll2 E2f1 E2f2 Edc4 Edn2 Eef1akmt1 Egln1 Egln2 Eif2ak1 Eif4ebp2 Elk4 Elmod3
Elof1 Eme2 Eml4 Engase Eny2 Epb41 Epc1 Ephb4 Erbb2 Erc1 Ercc2 Erich4 Exo1 Exo5 Exoc8 Extl3 Faah Faap24 Fabp1 Fabp2 Fadd Fahd1 Fam13b Fam187b Fam193a
Fam222b Fam234a Fam53c Fam98a Far2 Fasn Fastkd2 Fbxl15 Fbxo22 Fbxo46 Fbxo9 Fcgrt Fem1a Fen1 Fiz1 Fkrp Fmo5 Frat1 Fsaf1 Fus Fzd6 G6pc1 Gas2l1 Gata5 Gba2
Gde1 Gdpgp1 Gemin4 Ggact Gimd1 Gjb4 Gmppb Gna11 Golga1 Golt1a Gorasp1 Gpat4 Gpatch3 Gpatch4 Gphr Gpr151 Gpr155 Gps2 Gramd1b Grwd1 Gtf2h3 Gtf2ird2 Gtf3c5 Gtf3c6 Gucy2c
H2ac1 H2ac25 H2ax H2az2 H6pd Hdhd3 Heatr3 Helz Hexim1 Hgh1 Hif1an Hira Hirip3 Hjurp Hnrnpm Hnrnpu Homez Hpdl Hps6 Hr Hsd17b11 Iba57 Id1 Idh1 Ift140
Iftap Ihh Ikbke Il18rap Il22ra1 Ing4 Ing5 Ints3 Ints5 Ints7 Ip6k1 Iqce Irf2bp1 Irf3 Irgq Isx Itpripl1 Itpripl2 Jagn1 Jmjd4 Jmjd8 Jrk Kbtbd8 Kcne3 Kctd11
Rbp2 Kdm8 Keap1 Khk Kif12 Klf13 Klhl18 Kri1 Kti12 L3mbtl2 Las1l Lcmt2 Lct Leap2 Leng9 Lhpp Lipt2 Lmcd1 Lmnb2 Lrat Lrrc14 Lrrc45 Ly6g5b Lypd6 Lypd8
Lyset Lzts3 Map2k5 Mapk14 Marcksl1 Mars2 Mat2a Mblac1 Mbnl1 Mcat Mcl1 Mcm7 Meaf6 Med22 Mep1a Mepce Mettl13 Mettl17 Mettl21a Mettl8 Mfsd6l Miga2 Mlec Mlh3 Mllt1
Mlst8 Mlxipl Mme Mns1 Mnt Mob2 Mob3c Mocs3 Mogs MORC2 Mrm2 Mrm3 Mrpl20 Mrpl41 Ms4a12 Msantd7 Mtfp1 Mthfr Mtnap1 Mttp Mul1 Mxd3 Mxd4 Myb Myd88
Mylk3 Myo1a Nagpa Nags Naif1 Narf Nasp Nat10 Ncdn Ncln Ncoa5 Ndor1 Nek8 Neurl3 Nf2 Nfyc Nhej1 Nifk Nipal1 Nipal2 Nisch Nkrf Nkx6-3 Nlrp6 Nme6
Nmral1 Nol6 Nol9 Nop2 Nop56 Nop58 Nos2 Nr0b2 Nr1h3 Nr1i3 Nrde2 Nt5m Nudt19 Numb Nup214 Nup35 Nup42 Nxf1 Ogt Oip5 Olfm4 Omp Otop3 Otulin P2ry2
P2ry6 Panx1 Papss2 Parp14 Pars2 Patz1 Pcf11 Pcp4l1 Pdcd1 Pdcd11 Pdhx Pdp2 Peak1 Pear1 Pelp1 Penk Pex26 Pgap3 Pgap4 Pgbd1 Ggt1 Pgrmc2 Pigb Pigh Pigr
Pik3r1 Pik3r2 Pik3r3 Pip5k1c Pithd1 Pkdcc Plagl2 Plekha6 Pmepa1 Pmm2 Pnpo Pola2 Rpa2 Polr1b Polr1e Polr1g Polr2a Polr3b Polr3e Polrmt Pomt2 Pou4f1 Ppan Ppcs Ppih Ppil1
Ppm1d Ppm1h Ppp1r10 Ppp1r13b Ppp1r15b Ppp1r1b Ppp1r26 Ppp1r3g Ppp4r1 Ppp4r3a Pprc1 Pradc1 Prdm16 Prkab1 Prkag1 Prmt5 Prmt6 Proz Prpf4b Prpsap1 Purb Pym1 R3hcc1 Rab11fip3 Rab19
Rabep2 Rapgef1 Rassf10 Raver1 Rbks Rbm10 Rbm12 Rbm14 Rbm15b Rbm19 Rbm5 Rc3h2 Recql Recql5 Rela Retsat Rgcc Rhno1 Rhob Riox1 Ripk1 Rnasel Rnf103 Rnf135 Rnf166
Rnf168 Rnf43 Rnf8 Rnpepl1 Rpap1 Rpp25 Rps6kc1 Rrm2 Rrp12 Rsad1 Rtf2 Rundc1 Rusf1 Rwdd2b Rxrb S100g Sack1g Sack1h Sbk1 Scaf4 Cd36 Scfd2 Scml4 Sco2 Sec14l2
Sec16b Sema4a Setmar Sf3a3 Sf3b3 Sfpq Sgpp1 Sgsh Sh2d4a Sh3bp5l Shmt1 Shq1 SI Sigirr Sigmar1 Slc12a9 Slc13a1 Slc16a13 Slc17a4 Slc18b1 Slc25a15 Slc25a38 Slc25a45 Slc26a6 Slc27a2
Slc27a4 Slc27a5 Slc28a1 Slc2a5 Slc30a10 Slc35a4 Slc35b4 Slc35c1 Slc37a2 Slc37a4 Slc39a14 Slc39a3 Slc39a5 Slc41a2 Slc43a2 Slc45a4 Slc4a2 Slc4a5 Slc51a Slc5a1 Slc5a11 Slc66a1 Slc6a19 Slc6a4 Slc7a4
Slc7a8 Slc9a3 Slc9a8 Slco2b1 Smarcb1 Smarcc1 Smarcc2 Smcp Smg5 Smim12 Smim24 Smim31 Smlr1 Smpd3 Smyd5 Snapc5 Snrk Snx11 Snx19 Soat2 Socs2 Son Sorbs2 Spata13 Sphk2
Spink1 Sppl2b Sprtn Spsb2 Srrt Srsf1 Srsf2 Srsf3 Srsf6 St8sia1 Stk11ip Stk16 Stk35 Stk38 Stmn1 Suox Supt5 Svip Swsap1 Synpo Synpo2l Tacr1 Taf1c Tafa3 Tafazzin
Tagln Taok2 Tarbp2 Tasor Tbc1d25 Tbc1d5 Tbcc Tcf19 Tedc1 Telo2 Tepsin Tex54 Tfap4 Thap2 Thrap3 Tigd3 Timeless Timm22 Tkfc Tlcd1 Tm4sf20 Tmed1 Tmem102 Tmem109 Tmem125
Tmem127 Tmem140 Tmem177 Tmem184a Tmem190 Tmem214 Tmem229b Tmem266 Tmem267 Tmem42 Tmem62 Tmem86a Tmem86b Tmt1b Tnrc6a Tns3 Toe1 Tomm5 Tor1aip1 Tor1b Tpbgl Tpcn1 Tprg1 Tprkb Traf2
Traf6 Traip Treh Trim17 Trim65 Trmo Trmt61a Trp53rkb Trrap Trub2 Tshz1 Tsr1 Tsr2 Tssc4 Ttll4 Ttpal Ttyh2 Ttyh3 Tug1 Tut1 Twnk Txlna Txndc11 Txnl4b Tyk2
Tysnd1 Tyw2 Ube2z Ube4a Ubiad1 Ubox5 Ubp1 Ubtf Ubxn8 Uhrf1 Unc5cl Ung Upk1b Upp1 Urb1 Urm1 Uros Usp10 Usp12 Usp20 Usp36 Usp40 Usp48 Usp49 Utp3
Vav2 Vdr Vipr1 Vma22 Vsig10 Wbp1l Wdr4 Wdr53 Wdr5b Wdr6 Wdr77 Wdr81 Wtip Wwc1 Rad51 Xrcc3 Ylpm1 Ypel1 Ythdf1 Zbtb14 Zbtb39 Zbtb42 Zbtb44 Zbtb45 Zbtb8os
Zbtb9 Zc3h12a Zc3h4 Zcchc17 Zdhhc5 Zdhhc7 Zfp212 Zfp219 Zfp319 Zfp41 Zfp553 Zfp628 Zfp629 Zfp638 Zfp672 Zfp703 Zfp865 Zfpm1 Zfta Zfyve26 Zgpat Zhx3 ZNF213 ZNF23 ZNF282
ZNF324 ZNF362 ZNF446 ZNF623 ZNF646 ZNF777 Zscan22 Zscan30 Zswim3

Gene list: GSE165122 2 V 1 METFORMIN MOUSE
Study: GSE165122
